# amiloride-3990

Organism: Homo sapiens
Source: Enrichr library Old CMAP
Set type: genes differentially expressed after treatment with a drug or compound
Resource: http://www.broadinstitute.org/cmap/

Up-regulated or higher (100):
- CAMP (cathelicidin antimicrobial peptide)
- IFFO1 (intermediate filament family orphan 1)
- CLEC3B (C-type lectin domain family 3 member B)
- LPP (LIM domain containing preferred translocation partner in lipoma)
- MMP15 (matrix metallopeptidase 15)
- ZNF362 (zinc finger protein 362)
- NNMT (nicotinamide N-methyltransferase)
- AURKA (aurora kinase A)
- OAS1 (2'-5'-oligoadenylate synthetase 1)
- WNK1 (WNK lysine deficient protein kinase 1)
- SASH3 (SAM and SH3 domain containing 3)
- MTRF1L (mitochondrial translation release factor 1 like)
- DBNDD1 (dysbindin domain containing 1)
- ITGB8 (integrin subunit beta 8)
- COPG2IT1 (COPG2 imprinted transcript 1)
- ZC2HC1C (zinc finger C2HC-type containing 1C)
- GRIK5 (glutamate ionotropic receptor kainate type subunit 5)
- ABCB9 (ATP binding cassette subfamily B member 9)
- LOC100288007
- PCDHGA3 (protocadherin gamma subfamily A, 3)
- CCPG1 (cell cycle progression 1)
- KCNJ9 (potassium inwardly rectifying channel subfamily J member 9)
- GRM3 (glutamate metabotropic receptor 3)
- PCDH11Y (protocadherin 11 Y-linked)
- FBXO22 (F-box protein 22)
- FAS (Fas cell surface death receptor)
- RAD51B (RAD51 paralog B)
- ST7L (suppression of tumorigenicity 7 like)
- IFI6 (interferon alpha inducible protein 6)
- GRIA3 (glutamate ionotropic receptor AMPA type subunit 3)
- CLEC7A (C-type lectin domain containing 7A)
- RGS5 (regulator of G protein signaling 5)
- HERPUD1 (homocysteine inducible ER protein with ubiquitin like domain 1)
- STAT2 (signal transducer and activator of transcription 2)
- LOC157562
- TUT4 (terminal uridylyl transferase 4)
- CREB3L1 (cAMP responsive element binding protein 3 like 1)
- RNF39 (ring finger protein 39)
- PI4K2A (phosphatidylinositol 4-kinase type 2 alpha)
- DOK2 (docking protein 2)
- NEUROD6 (neuronal differentiation 6)
- CLIC2 (CLIC family member 2)
- PIK3CD (phosphatidylinositol-4,5-bisphosphate 3-kinase catalytic subunit delta)
- SLC7A8 (solute carrier family 7 member 8)
- TBX2 (T-box transcription factor 2)
- DOCK10 (dedicator of cytokinesis 10)
- ITPK1 (inositol-tetrakisphosphate 1-kinase)
- PRKCI (protein kinase C iota)
- AKAP7 (A-kinase anchoring protein 7)
- ELF3 (E74 like ETS transcription factor 3)
- HOXA4 (homeobox A4)
- CBS (cystathionine beta-synthase)
- IFI27 (interferon alpha inducible protein 27)
- MX2 (MX dynamin like GTPase 2)
- ZNF334 (zinc finger protein 334)
- PGM5 (phosphoglucomutase 5)
- KMT2D (lysine methyltransferase 2D)
- PCDH1 (protocadherin 1)
- PTPRB (protein tyrosine phosphatase receptor type B)
- ACSS3 (acyl-CoA synthetase short chain family member 3)
- AUTS2 (activator of transcription and developmental regulator AUTS2)
- ADAM23 (ADAM metallopeptidase domain 23)
- C3 (complement C3)
- PPP1R3D (protein phosphatase 1 regulatory subunit 3D)
- HOXD10 (homeobox D10)
- COQ7 (coenzyme Q7, hydroxylase)
- ABCC6 (ATP binding cassette subfamily C member 6)
- PTPRR (protein tyrosine phosphatase receptor type R)
- PTBP3 (polypyrimidine tract binding protein 3)
- ACVR1B (activin A receptor type 1B)
- ITPR2 (inositol 1,4,5-trisphosphate receptor type 2)
- CD82 (CD82 molecule)
- EPB41L1 (erythrocyte membrane protein band 4.1 like 1)
- LARP7 (La ribonucleoprotein 7, transcriptional regulator)
- PENK (proenkephalin)
- SCGB1A1 (secretoglobin family 1A member 1)
- EDNRA (endothelin receptor type A)
- RPS14 (ribosomal protein S14)
- RNGTT (RNA guanylyltransferase and 5'-phosphatase)
- CA1 (carbonic anhydrase 1)
- CFAP68 (cilia and flagella associated protein 68)
- ANP32A-IT1 (ANP32A intronic transcript 1)
- GPER1 (G protein-coupled estrogen receptor 1)
- HLA-DMA (major histocompatibility complex, class II, DM alpha)
- CEP295 (centrosomal protein 295)
- BEND5 (BEN domain containing 5)
- CASP1 (caspase 1)
- HYAL1 (hyaluronidase 1)
- TRIM48 (tripartite motif containing 48)
- RAB6A (RAB6A, member RAS oncogene family)
- MMP25 (matrix metallopeptidase 25)
- MFHAS1 (multifunctional ROCO family signaling regulator 1)
- BCL2 (BCL2 apoptosis regulator)
- PPIL2 (peptidylprolyl isomerase like 2)
- CDH6 (cadherin 6)
- CORO7 (coronin 7)
- KLRA1P (killer cell lectin like receptor A1, pseudogene)
- FRMD8 (FERM domain containing 8)
- GUCA1B (guanylate cyclase activator 1B)
- MX1 (MX dynamin like GTPase 1)

Down-regulated or lower (100):
DNAH17 PMCHL1 RAC3 B9D2 OBSCN ZCWPW1 FAM110B HHAT GNL3LP1 RGCC ABCA7 TEAD3 WFDC2 ZNF37BP HOXC13 GPC3 DNAH7 SLC9A5 LOC100288496 SLC18A2 FRMPD1 CISH KRI1 METTL16 SCUBE3
KHDRBS2 RAPGEFL1 MCC TPCN1 SMARCD3 SLAMF7 AGMAT LIN7B EYA3 ELOA2 LOC100287025 PKD1L1-AS1 CYB5R2 ONECUT2 OR7E156P TSNAXIP1 OSBP2 EPN3 GRAMD1C STAB2 TAOK1 ATAD5 SELL GJA9 DAGLA
SLC16A6 PICK1 MGC12488 PIK3R2 TMEM212 CPNE7 CMKLR2 BDKRB1 ADGRE2 PDE12 LINC01711 ABL2 GPR19 PSORS1C1 IGFLR1 LIMS2 FGF23 CORO2B CLN6 B4GALNT1 MMP10 ANXA2P1 LMTK1 URM1 ALOX15B
PACS1 CCDC198 MNMIP1 APOC4 PDK4 PDLIM2 SPTLC3 RAB36 MTSS2 LY6D R3HCC1L SLC9A2 PLD3 SLC6A9 IFNA17 AKR1B10 PPL SNRPN WNT1 BTF3P11 KRT33A HNRNPA3P1 ZNF506 DSPP CNGB3
